Organism: Homo sapiens
Source: Enrichr library LINCS L1000 Chem Pert
Set type: genes differentially expressed after treatment with a drug or compound
Resource: https://clue.io/

Up-regulated or higher (39):
ADGRL2, ADIRF, AHNAK2, ANGPT1, ANXA1, AREG, CD44, CD69, CDH1, CDKN1B, COL15A1, CXCL5, DDIT4, DUSP22, FOS, GJA1, GPX3, IDS, JUP, KRT19, KRT7, LGR4, MAGEA3, MAGEA6, MAPT,
MOXD1, MUC16, NR4A2, PTGIS, RHOBTB1, ROBO1, SERPINE2, SPRY1, STAR, TIMP1, TNFAIP2, TPBG, TSC22D3, WFDC1

Down-regulated or lower (49):
CCP110, CDC6, NRN1, BARD1, UBE2S, FBXO5, CCNE2, SCAND1, SCGB2A2, MYBL1, FABP1, HOXC6, EZH2, CA12, DCLK1, DTL, EED, CCNF, MAP7, AURKA, PLK1, MCM10, CPB1, CHD7, CEACAM5,
ATAD2, NVL, DNAJC12, FOSL1, ZNF22, SRSF6, SLC26A2, CXCL14, ADM, GAL, SLC20A1, LRP2, WEE1, BLM, SPINK1, TFF3, ADD3, DEGS1, PEX11A, NUP62, TCN1, CDC25A, WT1, KCNJ16

Gene set: LJP006 MDAMB231 3H-palbociclib-10
